Ranolazine_SNU-1
Homo sapiens, Harmonizome dataset Tahoe Therapeutics Tahoe 100M Perturbation Atlas

Ranolazine perturbation in SNU-1 cell line (Tahoe Therapeutics)

Set type: drug perturbation
Association: gene-drug perturbation associations by differential expression of gene following drug perturbation
Measurement: gene expression by RNA-seq

Increased expression (100):
VCL, FLNB, ADAM10, TXNRD1, NBEA, IMMP2L, MINDY2, SOX6, NFAT5, AHNAK, PYGB, ZEB1, B3GALT1, CACNB4, TMSB4X, PDE4D, TBC1D5, CNOT6L, ECT2, EGFR, S100A6, ITGB1, TMEM65, PDE4B, HDAC9,
EML4, RTN4, ENOX1, TMEM41B, PICALM, DUSP4, GARS1, LPP, EVI5, ZNF292, TGFBR3, HDLBP, RPLP0, IBTK, TBL1XR1, ERO1A, TJP1, PIWIL1, PARD3, SCD, MATR3, LOXL3, GCLM, SPATS2L, ANKRD17,
RNF145, CCND1, NAP1L1, ATP9B, PRPF38B, ROCK1, S100A4, PRELID2, EZR, USP3, PNISR, SRPK2, DOCK3, GLI2, PTBP2, CALM2, UBE3A, PPP2R2A, NCEH1, BRWD1, JMJD1C, CSDE1, PUM2, GOLGA4, TTC28,
TMEM39A, CD47, INPP4B, NUP58, SBF2, SPIDR, XKR6, CDC73, SMYD3, PDGFC, ADAM9, MAP3K14, RPL4, PARP4, NT5C2, PAICS, GPHN, CAMK1D, EXOC6B, UTY, ACACA, AHCYL2, DHX15, SREBF2, ANK2

Decreased expression (100):
RPS8 GAPDH VIM PTMA RPS6 RPL31 TMSB10 NDRG1 FTL RPL35A HSP90AA1 RPL37A RPL9 TPT1 RPS25 RPS3 RPS12 RPL7A RPS29 FN1 RPL19 RPS14 RPS19 RPS10 ASCC3
EXT1 LOC102724023 RPS13 HLA-B RPS27 RPL37 ARL4C INTS6 RPL23 PDIA3 RPS23 RPS27A ZSWIM6 KCNMA1 PDE10A RACK1 RPL36A RPS20 RPLP2 N4BP2L2 RPS16 ASPH FTH1 HM13 CPED1
HERC4 KTN1 RAB7A YWHAB POLR2A RPLP1 HNRNPH1 ALCAM CD44 AEBP2 AGO2 STC1 TANC2 RPS2 SERPINE1 ITGA10 IGFBP3 AKAP12 CITED2 IGF2BP2 PSD3 IGF2 VEGFA RPS15 BMP10
PEAK1 MED13L MTDH IFITM3 POTEF S100A9 P4HB HSP90AB1 RABGEF1 RPL38 COX4I1 FBXO11 RPL15 MDM2 DENND4A LMO7 ASH1L EEF1D AREG ATG7 CXCL8 PPDPF RPS17 RPL36 MAP1LC3B
